# LJP006 MDAMB231 24H-NVP-TAE684-10

Organism: Homo sapiens
Source: Enrichr library LINCS L1000 Chem Pert
Set type: genes differentially expressed after treatment with a drug or compound
Resource: https://clue.io/

Up-regulated or higher (121):
ABHD4, ACKR3, ADO, AKR1C1, AKR1C2, ALDOC, APOD, AQP3, ASMTL, ASS1, BCL3, BHLHE41, BNIP3L, CCL20, CCNG2, CHAC1, CLU, CSTA, CX3CL1, CXCL5, CXCL8, CYP51A1, DDIT4, DERL1, DHCR24,
DHCR7, DHRS2, DNAJB2, DNAJB9, DOK4, EFNA1, EFS, EPAS1, FADS1, FADS2, FDFT1, FDPS, FTH1, GAS1, GLRX, GLUL, GOLGA8A, GOLGA8B, GOLGA8H, GPM6B, GPNMB, H2AC6, H2BC5, HLA-DMA, HMGCR,
HMGCS1, HSD17B7, ICAM1, IDI1, IFITM1, IFNGR1, IGFBP2, IL1R1, INSIG1, ITM2C, JUP, KDM3A, KLHL24, LDLR, LITAF, MAGEA1, MAGEA3, MAGED1, MAGED2, MAN1A1, ME1, MFAP5, MSMO1, MXI1, NDN,
NDRG1, NFKBIA, NUPR1, PAIP1, PEX11A, PFKFB3, PIK3C2B, PLCB1, RABAC1, RASSF2, RETREG2, RGCC, RTN2, S100A8, SAT1, SATB1, SC5D, SCD, SELENBP1, SELENOP, SERPINF1, SLC12A2, SLC1A4, SLC25A1, SLPI,
SOX4, SQLE, SQSTM1, SREBF2, ST3GAL5, STC2, SULT1A1, TBX3, TFAP2B, TMEM100, TMEM45A, TMT1A, TNIP1, TNS1, TRAM1, TSC22D3, VAT1, VEGFA, XIST, YPEL5, ZNF292

Down-regulated or lower (80):
ACTN1, ADRB2, ALDH1A3, AXL, BRCA1, CA2, CCN2, CCNA2, CDC25A, CDC42EP3, CDC6, CENPU, COTL1, CSE1L, CTBP2, CTPS1, DDX3Y, DKK1, DNAJC9, DNMBP, DONSON, DTL, EPHA2, EPHB2, FOSL1,
GINS2, HOXB2, HSPD1, ITGA6, KDM5D, KIF5C, LEF1, LMNB2, LSM6, MCM10, MCM3, MCM4, MCM6, MCM7, MELK, MICAL2, MRPL12, MSH2, MTHFD1, MYBL1, MYBL2, MYC, MYO10, MYOF, NAP1L1,
NAV3, NOTCH2, PCLAF, PCNA, PHLDA1, PHLDA2, PLAC8, PLBD1, POLE2, PRIM1, PRKACB, PRKAG2, PSMG1, PTX3, RAD51, RRM2, RTN1, SERPINE1, SOX9, SPP1, SRI, SRPK1, SRPX, SRSF7, STEAP3,
THBS1, UNG, USP1, VCL, ZWINT
